# CPC013 PC3 24H-hy-10992-10.0

Organism: Homo sapiens
Source: Enrichr library LINCS L1000 Chem Pert
Set type: genes differentially expressed after treatment with a drug or compound
Resource: https://clue.io/

Up-regulated or higher (30):
IGF2R ATP2B2 LMO4 ADRA2A ZNF148 HTR3A COX7B FAM53B PRR14 NPR2 BNIP3 YRDC CLEC1B DKFZP434A062 ATXN1 ALDOA COX7A2 SLC29A1 LOC100170939 TCP11L1 SNCA RFPL2 PPP1CC ADRA2B ZNF232
NPAS2 ALDH9A1 PLSCR2 PPP1CB ITPR1

Down-regulated or lower (34):
- ACTN4 (actinin alpha 4)
- AP3S2 (adaptor related protein complex 3 subunit sigma 2)
- ATXN7L1 (ataxin 7 like 1)
- ATP6V1D (ATPase H+ transporting V1 subunit D)
- CLDN7 (claudin 7)
- ESS2 (ess-2 spliceosome associated protein)
- CEP131 (centrosomal protein 131)
- ADAM17 (ADAM metallopeptidase domain 17)
- FAM149B1 (family with sequence similarity 149 member B1)
- MTERF3 (mitochondrial transcription termination factor 3)
- EHD1 (EH domain containing 1)
- ESRRA (estrogen related receptor alpha)
- GTPBP4 (GTP binding protein 4)
- STAT5B (signal transducer and activator of transcription 5B)
- ATPAF2 (ATP synthase mitochondrial F1 complex assembly factor 2)
- ASMTL (acetylserotonin O-methyltransferase like)
- AP1M2 (adaptor related protein complex 1 subunit mu 2)
- C22orf31 (chromosome 22 open reading frame 31)
- AQP1 (aquaporin 1 (Colton blood group))
- ALAD (aminolevulinate dehydratase)
- ZC2HC1C (zinc finger C2HC-type containing 1C)
- H3C11 (H3 clustered histone 11)
- DDX18 (DEAD-box helicase 18)
- ARHGAP25 (Rho GTPase activating protein 25)
- FAM215A (family with sequence similarity 215 member A)
- GRN (granulin precursor)
- DDX19A (DEAD-box helicase 19A)
- ADRB2 (adrenoceptor beta 2)
- GAPDH (glyceraldehyde-3-phosphate dehydrogenase)
- ARID4B (AT-rich interaction domain 4B)
- BTC (betacellulin)
- HLF (HLF transcription factor, PAR bZIP family member)
- CIAO3 (cytosolic iron-sulfur assembly component 3)
- EED (embryonic ectoderm development)
